Organism: Homo sapiens
Source: Enrichr library LINCS L1000 Chem Pert
Set type: genes differentially expressed after treatment with a drug or compound
Resource: https://clue.io/

Up-regulated or higher (178):
AASS, ABCD3, ACSL1, ADAMTS7, ADAMTS8, ADH5, ADK, AKR1C3, ALDOB, AMDHD2, ANKRA2, AOX1, APOE, APPBP2, ARL4D, ASCL1, ATAD2, ATP2B1, ATP5F1D, AURKA, B9D2, BATF, BCKDK, BMP3, BRD3OS,
BTBD2, C5, CALU, CASP10, CBLL1, CD40, CD53, CD55, CDC14A, CELF3, CEP72, CERS4, CIZ1, CLCN7, CLEC7A, CLTA, CMAS, COL1A1, COPE, COPZ2, CST6, CTTN, CUL9, CXCL9, CYP4F11,
DCAF11, DDX27, DDX28, DNAH6, DNAJC6, DPF2, DSG2, DTX2, EDA2R, EFCAB11, EHD2, EIF1AX, EIF5A, EPAS1, ERAL1, FBXL12, FGA, FLJ42627, FRZB, GHR, GOLGA1, GRN, H4C3, HADHA, HAX1,
HBB, HCG4B, HDC, HLA-DRA, HNRNPA3, HOMER2, HS3ST1, HTR5A, HUS1, IFNA2, IFT81, IGFBP2, IL22RA1, IQGAP1, IQSEC3, ITGB5, ITGB6, JMJD7, JUN, KCNJ16, KDM4A, KERA, KIAA0509, KIF2C, L1CAM,
LAMB4, LGALS4, LHCGR, LIF, LILRB3, LOXL2, LOXL3, LPCAT4, LRFN4, LSM14A, LUM, MARS1, MNAT1, MVB12B, NALF2, NAXD, NKAPD1, NOTCH1, NOX4, NOX5, NPEPL1, NPM1, NPM3, NPY, NR3C1,
NR4A3, NRF1, NRP1, NUDT21, OTUB1, P2RY14, P2RY2, PAX8, PKLR, PKP3, PPFIBP2, PPP1CC, PPP1R14B, PREPL, PTGDR, PTPN22, PTPRC, QKI, RADX, RBCK1, RBM15B, REEP4, RENBP, RETREG2, RGS5,
RNF19A, RPA1, RPL18, RREB1, RSU1, SIRT3, SKIC2, SLC26A1, SLC3A2, SMYD3, SORBS3, SOX11, SPACA9, SPAG7, SPPL2B, SQLE, ST8SIA3, STX1A, TAF4, TANK, TAX1BP1, TCF12, TCP11L1, TMEM230, TRIM13,
WSB1, ZC3H7B, ZNF132

Down-regulated or lower (94):
- LST1 (leukocyte specific transcript 1)
- CBLB (Cbl proto-oncogene B)
- GAD1 (glutamate decarboxylase 1)
- AAGAB (alpha and gamma adaptin binding protein)
- CALM3 (calmodulin 3)
- ZMYM2 (zinc finger MYM-type containing 2)
- FBN1 (fibrillin 1)
- NR0B1 (nuclear receptor subfamily 0 group B member 1)
- DOK1 (docking protein 1)
- CIB2 (calcium and integrin binding family member 2)
- CHIC2 (cysteine rich hydrophobic domain 2)
- NUS1P3 (NUS1 pseudogene 3)
- LPGAT1 (lysophosphatidylglycerol acyltransferase 1)
- MYL9 (myosin light chain 9)
- CD86 (CD86 molecule)
- CAPN2 (calpain 2)
- DSP (desmoplakin)
- CAPZB (capping actin protein of muscle Z-line subunit beta)
- CNPPD1 (cyclin Pas1/PHO80 domain containing 1)
- QTMAN (queuosine-tRNA mannosyltransferase)
- BAX (BCL2 associated X, apoptosis regulator)
- GNA11 (G protein subunit alpha 11)
- KAZALD1 (Kazal type serine peptidase inhibitor domain 1)
- GRB14 (growth factor receptor bound protein 14)
- NIBAN1 (niban apoptosis regulator 1)
- CTAG2 (cancer/testis antigen 2)
- ASGR1 (asialoglycoprotein receptor 1)
- MBNL2 (muscleblind like splicing regulator 2)
- OXCT1 (3-oxoacid CoA-transferase 1)
- MAPKAPK2 (MAPK activated protein kinase 2)
- CHRNA2 (cholinergic receptor nicotinic alpha 2 subunit)
- EFNA4 (ephrin A4)
- ACSL5 (acyl-CoA synthetase long chain family member 5)
- CEP135 (centrosomal protein 135)
- HNRNPL (heterogeneous nuclear ribonucleoprotein L)
- NPC1 (NPC intracellular cholesterol transporter 1)
- PAICS (phosphoribosylaminoimidazole carboxylase and phosphoribosylaminoimidazolesuccinocarboxamide synthase)
- FLNB (filamin B)
- CLEC1B (C-type lectin domain family 1 member B)
- CTTN (cortactin)
- RECK (reversion inducing cysteine rich protein with kazal motifs)
- ALDOA (aldolase, fructose-bisphosphate A)
- BCL2L10 (BCL2 like 10)
- BAD (BCL2 associated agonist of cell death)
- BTC (betacellulin)
- IFRD2 (interferon related developmental regulator 2)
- GAA (alpha glucosidase)
- WHRN (whirlin)
- ACTB (actin beta)
- SMNDC1 (survival motor neuron domain containing 1)
- GFER (growth factor, augmenter of liver regeneration)
- SNHG20 (small nucleolar RNA host gene 20)
- BCL7A (BAF chromatin remodeling complex subunit BCL7A)
- KCTD14 (potassium channel tetramerization domain containing 14)
- DICER1 (dicer 1, ribonuclease III)
- PSMB10 (proteasome 20S subunit beta 10)
- VPS72 (vacuolar protein sorting 72 homolog)
- ODR4 (odr-4 GPCR localization factor homolog)
- JADE2 (jade family PHD finger 2)
- ANKRD36BP2 (ankyrin repeat domain 36B pseudogene 2)
- COPB2 (coat protein complex I subunit beta 2)
- P4HA2 (prolyl 4-hydroxylase subunit alpha 2)
- AKR7A3 (aldo-keto reductase family 7 member A3)
- AIM2 (absent in melanoma 2)
- CANT1 (calcium activated nucleotidase 1)
- KCNK15 (potassium two pore domain channel subfamily K member 15)
- DBT (dihydrolipoamide branched chain transacylase E2)
- TLR4 (toll like receptor 4)
- CRNN (cornulin)
- CADM3 (cell adhesion molecule 3)
- ECEL1 (endothelin converting enzyme like 1)
- ARPC3 (actin related protein 2/3 complex subunit 3)
- CETN3 (centrin 3)
- ACOT7 (acyl-CoA thioesterase 7)
- CDK10 (cyclin dependent kinase 10)
- EVA1B (eva-1 homolog B)
- BMP1 (bone morphogenetic protein 1)
- ANXA2P3 (annexin A2 pseudogene 3)
- DOT1L (DOT1 like histone lysine methyltransferase)
- WNT6 (Wnt family member 6)
- PAPPA2 (pappalysin 2)
- CALML5 (calmodulin like 5)
- HIF1A (hypoxia inducible factor 1 subunit alpha)
- LILRB3 (leukocyte immunoglobulin like receptor B3)
- BGN (biglycan)
- ATP6V1D (ATPase H+ transporting V1 subunit D)
- GRAMD4 (GRAM domain containing 4)
- PCM1 (pericentriolar material 1)
- HACD3 (3-hydroxyacyl-CoA dehydratase 3)
- ELF4 (E74 like ETS transcription factor 4)
- EFCAB14 (EF-hand calcium binding domain 14)
- MYBL2 (MYB proto-oncogene like 2)
- HSPA1A (heat shock protein family A (Hsp70) member 1A)
- CDK1 (cyclin dependent kinase 1)

Gene set: CPC007 VCAP 24H-ncgc00183696-01-10.0
